Organism: Homo sapiens
Source: Harmonizome dataset Tahoe Therapeutics Tahoe 100M Perturbation Atlas
Set type: drug perturbation
Association: gene-drug perturbation associations by differential expression of gene following drug perturbation
Measurement: gene expression by RNA-seq

Increased expression (100):
HSP90AA1, SLIT2, PTMA, CDH18, HSP90B1, CTNNA3, CENPF, HSP90AB1, ERBB4, TOP2A, CTNNA2, NR4A3, MKI67, SOX4, ARL6IP1, RPS6, RPL4, EIF5B, ASPM, EMP1, DEK, GNAS, SOX5, MAGEA4, ARIH1,
HP1BP3, BCLAF1, SRRM2, RPLP1, BACH2, HSPH1, HSPD1, DCAF7, SRRM1, NFIA, ASH1L, SNCA, HMGB1, ACTG1, RPS8, PCNX4, SSB, DCDC2, MLLT10, MLEC, STXBP4, SNRPF, CCDC138, RRM2, KLF6,
PITPNC1, CENPE, SYAP1, SMC5, FAM193A, RPS4X, TET2, ILF3, ATP1B3, KMT2A, MIS18BP1, UBAP2, TOB2, CCSER1, ECT2, SMC4, SIK2, MLIP, RPL18, RPS28, RPLP0, BNC2, CKAP5, MTREX, PBRM1,
NSD2, PRKDC, KPNB1, TENM3, ATP11A, JARID2, RPL17-C18orf32, PFN1, CDCA2, USP34, LRRFIP1, NUSAP1, PNISR, PRP4K, CBX3, WLS, TBC1D22A, TOX, HELZ, PSMA7, STMN1, HDAC9, PMEPA1, ZMYND8, RPRD2

Decreased expression (100):
UBC, CADM2, HSPA5, GARS1, IFI6, EEF2, RIGI, RPS27A, STAT1, IMMP2L, ENO1, DOCK3, LDHA, HSPA9, WSB1, RAD51B, RERE, NALF1, CELF2, RPS12, NUP58, PCBP2, GAPDH, XPOT, EXOC6B,
AUTS2, CTNNA1, ANK2, EFNA5, AKT3, ZMYM2, APP, MCL1, DDX5, RPL23, APBB2, SFPQ, PDE4D, ZFAND3, HNRNPR, EIF2AK2, MAP1B, DNAJC1, ASNS, ADAM9, UBE2E2, TRIM25, RTN4, ITGB1, YBX1,
CDC42BPA, PGK1, ERO1A, MEF2A, IARS1, LGALS12, VGLL4, EIF1, TOP2B, LOC112694756, MIMS1, NARS1, MTHFD1L, SLC2A3, HNRNPUL2, TNPO1, DDX3X, MAP3K14, AARS1, PSAT1, ADGRG6, PARP14, SMG1, ZNFX1, UBR4,
SESN2, ZEB1, YAP1, PUS7, COL5A2, HNRNPU, DENND5A, RPL26, HNRNPA1, ARB2A, TMEM41B, PREPL, IWS1, P4HA1, RAP1B, SRSF1, MTHFD2, KDM3A, DYNC2H1, HNRNPH1, DHX15, ATF3, XKR6, MIB1, RPL37A

Gene list: Belumosudil (mesylate)_C-33 A
Belumosudil (mesylate) perturbation in C-33 A cell line (Tahoe Therapeutics)
